Organism: Homo sapiens
Source: Harmonizome dataset Tahoe Therapeutics Tahoe 100M Perturbation Atlas
Set type: drug perturbation
Association: gene-drug perturbation associations by differential expression of gene following drug perturbation
Measurement: gene expression by RNA-seq

Increased expression (100):
PDE10A, CALCA, STC1, PTMA, MAP1B, TENT5A, CPE, RPS3, ENO1, SMOC1, TMSB4X, RPL26, FGF14, IGFBP2, DSTN, AP1S3, GRIK1, PHF14, SASH1, B2M, RPL30, GAPDH, RPL7A, PCSK1, RPL5,
PDE4D, RIMS2, SCG2, RPL7, NIPSNAP2, S100A9, TOP2A, RPS6, MT2A, BMERB1, MED13L, ADNP, RPS27A, CHGB, SGIP1, DOCK5, SMC1A, GPCPD1, NCKAP5, STXBP5, IFI6, ATP8B1, RPL31, ATP5F1E, FNDC3A,
RPL37, RPL8, RPS12, PAEP, ELL2, SCG3, KHDRBS1, ARHGAP26, KIF5B, COL22A1, STMN1, PRG2, RPS16, RPS8, RPS17, NAV2, CKAP5, PSD3, EIF1, RPS19, RPL23, RTN4, PABPC1, RIT2, VGF,
GNAS, HNRNPR, TPM3, PA2G4, SINHCAF, RPS21, RPLP0, RPL19, RPL35, LOC112694756, RPS25, RPL36A, RPL17-C18orf32, TPT1, RPLP1, MARCHF6, EEF2, SETD5, CENPF, PPP2R5E, FOXC1, GNL3L, ACTG1, EGR1, TFDP2

Decreased expression (100):
- HSP90AA1 (heat shock protein 90 alpha family class A member 1)
- GPC6 (glypican 6)
- DTNA (dystrobrevin alpha)
- SMYD3 (SET and MYND domain containing 3)
- ERRFI1 (ERBB receptor feedback inhibitor 1)
- GRB10 (growth factor receptor bound protein 10)
- NALF1 (NALCN channel auxiliary factor 1)
- GBE1 (1,4-alpha-glucan branching enzyme 1)
- HSPH1 (heat shock protein family H (Hsp110) member 1)
- TENM1 (teneurin transmembrane protein 1)
- PLOD2 (procollagen-lysine,2-oxoglutarate 5-dioxygenase 2)
- CAMK1D (calcium/calmodulin dependent protein kinase ID)
- FAM13A (family with sequence similarity 13 member A)
- CA8 (carbonic anhydrase 8 (inactive))
- ROBO1 (roundabout guidance receptor 1)
- CADM1 (cell adhesion molecule 1)
- NDRG1 (N-myc downstream regulated 1)
- GMDS (GDP-mannose 4,6-dehydratase)
- ESRRG (estrogen related receptor gamma)
- DENND1A (DENN domain containing 1A)
- RORA (RAR related orphan receptor A)
- NRG1 (neuregulin 1)
- MBNL2 (muscleblind like splicing regulator 2)
- MCTP1 (multiple C2 and transmembrane domain containing 1)
- JAM3 (junctional adhesion molecule 3)
- MSI2 (musashi RNA binding protein 2)
- ZNF292 (zinc finger protein 292)
- RALYL (RALY RNA binding protein like)
- TRIO (trio Rho guanine nucleotide exchange factor)
- CHD7 (chromodomain helicase DNA binding protein 7)
- AFF1 (ALF transcription elongation factor 1)
- BCL2 (BCL2 apoptosis regulator)
- FNDC3B (fibronectin type III domain containing 3B)
- ERO1A (endoplasmic reticulum oxidoreductase 1 alpha)
- IMMP2L (inner mitochondrial membrane peptidase subunit 2)
- ASPH (aspartate beta-hydroxylase)
- KCNB2 (potassium voltage-gated channel subfamily B member 2)
- CACNA2D1 (calcium voltage-gated channel auxiliary subunit alpha2delta 1)
- PFKFB4 (6-phosphofructo-2-kinase/fructose-2,6-biphosphatase 4)
- PDE4B (phosphodiesterase 4B)
- UBR5 (ubiquitin protein ligase E3 component n-recognin 5)
- TBC1D22A (TBC1 domain family member 22A)
- PSPC1 (paraspeckle component 1)
- INSIG2 (insulin induced gene 2)
- RUNX1T1 (RUNX1 partner transcriptional co-repressor 1)
- EXOC4 (exocyst complex component 4)
- NLGN1 (neuroligin 1)
- GPC5 (glypican 5)
- RNF213 (ring finger protein 213)
- GOLGB1 (golgin B1)
- PIAS2 (protein inhibitor of activated STAT 2)
- MAP2K1 (mitogen-activated protein kinase kinase 1)
- NGLY1 (N-glycanase 1)
- STT3B (STT3 oligosaccharyltransferase complex catalytic subunit B)
- SCFD2 (sec1 family domain containing 2)
- ADGRV1 (adhesion G protein-coupled receptor V1)
- IQSEC1 (IQ motif and Sec7 domain ArfGEF 1)
- NR4A1 (nuclear receptor subfamily 4 group A member 1)
- MYH10 (myosin heavy chain 10)
- SPDYA (speedy/RINGO cell cycle regulator family member A)
- CCNY (cyclin Y)
- PSME4 (proteasome activator subunit 4)
- CNTNAP2 (contactin associated protein 2)
- CDH12 (cadherin 12)
- ADGRL3 (adhesion G protein-coupled receptor L3)
- NRXN1 (neurexin 1)
- ACIN1 (apoptotic chromatin condensation inducer 1)
- DOT1L (DOT1 like histone lysine methyltransferase)
- ZMAT4 (zinc finger matrin-type 4)
- SDK1 (sidekick cell adhesion molecule 1)
- SETX (senataxin)
- NKAIN2 (sodium/potassium transporting ATPase interacting 2)
- MDGA2 (MAM domain containing glycosylphosphatidylinositol anchor 2)
- ZFHX3 (zinc finger homeobox 3)
- AUH (AU RNA binding methylglutaconyl-CoA hydratase)
- PPP1R10 (protein phosphatase 1 regulatory subunit 10)
- TRA2A (transformer 2 alpha homolog)
- RALGAPA2 (Ral GTPase activating protein catalytic subunit alpha 2)
- AGAP1 (ArfGAP with GTPase domain, ankyrin repeat and PH domain 1)
- CTDSPL2 (CTD small phosphatase like 2)
- TEAD1 (TEA domain transcription factor 1)
- CSMD3 (CUB and Sushi multiple domains 3)
- KLHL29 (kelch like family member 29)
- CNOT1 (CCR4-NOT transcription complex subunit 1)
- KCND2 (potassium voltage-gated channel subfamily D member 2)
- HDAC4 (histone deacetylase 4)
- TTC3 (tetratricopeptide repeat domain 3)
- NIPBL (NIPBL cohesin loading factor)
- YTHDF3 (YTH N6-methyladenosine RNA binding protein F3)
- YWHAG (tyrosine 3-monooxygenase/tryptophan 5-monooxygenase activation protein gamma)
- SQSTM1 (sequestosome 1)
- BCLAF1 (BCL2 associated transcription factor 1)
- ZNF804A (zinc finger protein 804A)
- KDM3A (lysine demethylase 3A)
- MAML3 (mastermind like transcriptional coactivator 3)
- POU6F2 (POU class 6 homeobox 2)
- EPHA6 (EPH receptor A6)
- HIVEP2 (HIVEP zinc finger 2)
- TOX3 (TOX high mobility group box family member 3)
- CTBP2 (C-terminal binding protein 2)

Set: Methyl aminolevulinate (hydrochloride)_SHP-77
Methyl aminolevulinate (hydrochloride) perturbation in SHP-77 cell line (Tahoe Therapeutics)
